Organism: Homo sapiens
Source: Harmonizome dataset Tahoe Therapeutics Tahoe 100M Perturbation Atlas
Set type: drug perturbation
Association: gene-drug perturbation associations by differential expression of gene following drug perturbation
Measurement: gene expression by RNA-seq

Increased expression (100):
RCOR1 MYO5B ANKRD10 HMGA2 DSCAM WDR43 ANKRD11 HIVEP2 IMMP2L MARK3 FERMT1 JARID2 RAB10 KLF5 TXNRD1 PSMD14 DIAPH1 FRAS1 LRRFIP1 SEPTIN9 CDC42BPB ZFAND3 HSPA8 FLOT1 NFKBIA
EEF1A1 LAMA4 RREB1 ESYT2 TFRC TRIO SMAD3 NTSR1 DHX9 EIF4G2 KMT2C SMYD3 WAC SFPQ GSK3B GARS1 SPAG9 NCKAP1 PPP2R2A LAMB3 KDM6A MBOAT2 IPO7 GPAT3 OGT
EWSR1 DSPP MTAP PUM1 PDE4B GPC5 SGPP2 TNS3 KCNK1 HNRNPA2B1 TBL1XR1 ARHGAP32 ZSWIM6 FMNL2 ARGLU1 SEMA3B SIK3 TM9SF3 MPRIP ZFC3H1 USP9X FAR1 RHEB AGO2 FHIT
TIAL1 LUC7L3 KLC1 RTN4 LRP8 DENND1A MKLN1 G3BP1 SMG1 DHX15 XYLT1 RABGEF1 MAP2K1 DSC3 CCNY RAB21 DCBLD2 RLF RNF43 SLK EXT1 SRRM2 TRAF3 BMP2K MEF2A

Decreased expression (100):
- GAPDH (glyceraldehyde-3-phosphate dehydrogenase)
- CD36 (CD36 molecule (CD36 blood group))
- ANXA1 (annexin A1)
- AREG (amphiregulin)
- PTMA (prothymosin alpha)
- PABPC1 (poly(A) binding protein cytoplasmic 1)
- TMSB10 (thymosin beta 10)
- HSP90B1 (heat shock protein 90 beta family member 1)
- RPS6 (ribosomal protein S6)
- HILPDA (hypoxia inducible lipid droplet associated)
- EIF1 (eukaryotic translation initiation factor 1)
- HSP90AB1 (heat shock protein 90 alpha family class B member 1)
- PHLDA1 (pleckstrin homology like domain family A member 1)
- TPT1 (tumor protein, translationally-controlled 1)
- RPLP1 (ribosomal protein lateral stalk subunit P1)
- RPS8 (ribosomal protein S8)
- TXNIP (thioredoxin interacting protein)
- RPL12 (ribosomal protein L12)
- RPS19 (ribosomal protein S19)
- EGFR (epidermal growth factor receptor)
- SERPINB1 (serpin family B member 1)
- MT2A (metallothionein 2A)
- RPS3 (ribosomal protein S3)
- RPLP0 (ribosomal protein lateral stalk subunit P0)
- RPL11 (ribosomal protein L11)
- S100A10 (S100 calcium binding protein A10)
- OXR1 (oxidation resistance 1)
- EZR (ezrin)
- RPS4X (ribosomal protein S4 X-linked)
- RPL34 (ribosomal protein L34)
- RPL23 (ribosomal protein L23)
- HSPA5 (heat shock protein family A (Hsp70) member 5)
- CD55 (CD55 molecule (Cromer blood group))
- HSP90AA1 (heat shock protein 90 alpha family class A member 1)
- MGAT5 (alpha-1,6-mannosylglycoprotein 6-beta-N-acetylglucosaminyltransferase)
- LDHA (lactate dehydrogenase A)
- GDF15 (growth differentiation factor 15)
- RPL19 (ribosomal protein L19)
- RPL5 (ribosomal protein L5)
- RPL8 (ribosomal protein L8)
- RPS12 (ribosomal protein S12)
- HSPD1 (heat shock protein family D (Hsp60) member 1)
- RACK1 (receptor for activated C kinase 1)
- GPRC5A (G protein-coupled receptor class C group 5 member A)
- RPL18 (ribosomal protein L18)
- LOC112694756 (uncharaterized LOC112694756)
- NR4A2 (nuclear receptor subfamily 4 group A member 2)
- UBC (ubiquitin C)
- RPL7 (ribosomal protein L7)
- RPS25 (ribosomal protein S25)
- PDLIM5 (PDZ and LIM domain 5)
- RPL35A (ribosomal protein L35a)
- PERP (p53 apoptosis effector related to PMP22)
- ASNS (asparagine synthetase (glutamine-hydrolyzing))
- HLA-B (major histocompatibility complex, class I, B)
- EEF1G (eukaryotic translation elongation factor 1 gamma)
- RPS16 (ribosomal protein S16)
- RPS13 (ribosomal protein S13)
- P4HA1 (prolyl 4-hydroxylase subunit alpha 1)
- ARL6IP1 (ARL6 interacting reticulophagy regulator 1)
- RPLP2 (ribosomal protein lateral stalk subunit P2)
- RPL36 (ribosomal protein L36)
- SEC31A (SEC31 homolog A, COPII component)
- PDIA3 (protein disulfide isomerase family A member 3)
- FTL (ferritin light chain)
- NCEH1 (neutral cholesterol ester hydrolase 1)
- RSRC2 (arginine and serine rich coiled-coil 2)
- SERINC5 (serine incorporator 5)
- AKAP9 (A-kinase anchoring protein 9)
- RPL28 (ribosomal protein L28)
- NIPBL (NIPBL cohesin loading factor)
- RPL17-C18orf32 (RPL17-C18orf32 readthrough)
- RPS29 (ribosomal protein S29)
- FOSL1 (FOS like 1, AP-1 transcription factor subunit)
- RPL9 (ribosomal protein L9)
- RPL32 (ribosomal protein L32)
- RPS15 (ribosomal protein S15)
- HPGD (15-hydroxyprostaglandin dehydrogenase)
- CENPF (centromere protein F)
- KTN1 (kinectin 1)
- GOLGA4 (golgin A4)
- RPL31 (ribosomal protein L31)
- EIF2S2 (eukaryotic translation initiation factor 2 subunit beta)
- RPS5 (ribosomal protein S5)
- MT1X (metallothionein 1X)
- NEMF (nuclear export mediator factor)
- GNAT3 (G protein subunit alpha transducin 3)
- RPS23 (ribosomal protein S23)
- TOP2A (DNA topoisomerase II alpha)
- TMEM87A (transmembrane protein 87A)
- P4HB (prolyl 4-hydroxylase subunit beta)
- BAMBI (BMP and activin membrane bound inhibitor)
- EIF5B (eukaryotic translation initiation factor 5B)
- CCT6A (chaperonin containing TCP1 subunit 6A)
- RPL36A (ribosomal protein L36a)
- MTHFD2 (methylenetetrahydrofolate dehydrogenase (NADP+ dependent) 2, methenyltetrahydrofolate cyclohydrolase)
- SF3B2 (splicing factor 3b subunit 2)
- RBPJ (recombination signal binding protein for immunoglobulin kappa J region)
- TUBB (tubulin beta class I)
- CCNI (cyclin I)

Gene list: Doxycycline (monohydrate)_SW48
Doxycycline (monohydrate) perturbation in SW48 cell line (Tahoe Therapeutics)
